# MIEN1

Organism: Homo sapiens
Source: CM4AI KOLF21J CRISPRi Gene Perturbation Atlas, Harmonizome

Up-regulated genes (203):
ACBD5, ADGRE3, AKR1C2, AKR7A3, ALLC, ANKRD20A1, APOA5, ARHGAP25, ARHGAP40, ARMCX3, ARMH2, ASAH2, ASCL1, AVPR1B, B3GALT2, B9D1, BARX2, BLTP1, BLVRA, C14orf39, C1orf53, C2CD4A, C2orf78, C6orf118, C8B,
CAPN9, CC2D1B, CCL27, CER1, CFAP100, CFAP52, CFHR3, CGB7, CHMP7, CHST5, CLEC1A, COQ8B, CR1, CST4, CXCL2, CXCR2, DCUN1D4, DDX27, DIPK1C, DLGAP4, DLX3, DNAJC22, ELAVL4, ELOVL2, ERICH4,
ERVV-1, ESAM, ESYT2, EYA1, FAIM2, FAM153A, FAM90A11, FASTK, FBLN7, FCMR, FMO2, FOXP2, FSCN2, GABRA6, GNG5B, GOLGA8N, GRIA2, GUCY2F, H3-7, HBB, HECTD1, HELQ, HEPN1, HINT3, HLA-DRB5,
INSC, KISS1, KLHL1, KNG1, LDHC, LEMD2, LRRD1, LTF, LYZL6, MBP, MMP20, MOV10L1, MRGPRX3, MTMR2, MTNR1B, MTTP, MUC22, MUC5B, MUC7, MYF5, MYH13, MYL12A, NAA11, NDP, NDST4,
NKAPL, NKX6-1, NPFFR1, NRGN, NUTM2F, NXPH3, OAS2, OOSP1, OR10G3, OR2A1, OR5V1, OSGIN1, P2RY13, P2RY2, PCDHA3, PCDHB8, PCDHGB6, PDE1B, PDE2A, PF4V1, PFN4, PGR, PIK3R6, PITX2, PIWIL1,
PLA2G2D, PLEKHS1, PLIN4, POFUT3, POSTN, PPIE, PRB2, PRPF40A, PRR29, PRRC2C, PRSS36, PSG3, PSMA8, PSMC4, PTCHD3, QARS1, RASSF10, RBP3, RD3, RPEL1, RSPO1, SBK3, SCNN1B, SERPINE1, SH3TC1,
SIRPG, SLC22A16, SLC25A34, SLC30A2, SLC36A3, SLC39A13, SLC6A11, SLC6A18, SMIM38, SMIM5, SMPD4, SNTB2, SNX27, SOAT2, SOWAHB, SPATA25, SPATA31H1, SPATA4, SPDYE15, SPRR1B, SPRR2A, SREK1, SRPK3, ST6GALNAC1, SULT2A1,
SUPT16H, TACSTD2, TAS2R19, TBC1D26, TBX1, TEX13B, TEX48, TFAP2A, TIPE2, TMEM167B, TMEM217, TMEM254, TMEM40, TMEM63C, TMPRSS13, TMPRSS15, TMX3, TOP1, TXNDC9, TYRO3, UBE2G1, UBE2U, UGT2B17, UGT2B4, WDR70,
ZFP92, ZIM2, ZNF703
